# BRD-K62431786

Organism: Homo sapiens
Source: Harmonizome dataset LINCS L1000 CMAP Chemical Perturbation Consensus Signatures
Set type: small molecule perturbation
Association: gene-small molecule associations by differential expression of gene following small molecule perturbation
Measurement: gene expression by L1000 assay

Decreased expression (2):
STAT5B CEMIP
